# PNP

Organism: Homo sapiens
Source: Harmonizome dataset CM4AI KOLF21J CRISPRi Gene Perturbation Atlas
Set type: gene perturbation
Association: gene-gene perturbation associations by differential expression of gene A following perturbation of gene B
Measurement: gene expression by RNA-seq

purine nucleoside phosphorylase. This gene encodes an enzyme which reversibly catalyzes the phosphorolysis of purine nucleosides. The enzyme is trimeric, containing three identical subunits. Mutations which result in nucleoside phosphorylase deficiency result in defective T-cell (cell-mediated) immunity but can also affect B-cell immunity and antibody responses. Neurologic disorders may also be apparent in patients with immune defects. A known polymorphism at aa position 51 that does not affect enzyme activity has been described. A pseudogene has been identified on chromosome 2. [provided by RefSeq, Jul 2008] (NCBI Entrez Gene Database, 4860)

Increased expression (246):
TBXA2R, BBS5, GCOM1, RHCE, GUCY2D, GOLGA6A, FAM135B, HPD, SOX10, MFAP5, CSAG3, TACSTD2, TREH, SSMEM1, ZNF324B, PDZD9, NELL1, POF1B, DYTN, PLAAT4, SLC22A10, TTC24, ZNF98, CHCT1, ALOX15,
FAIM2, CFAP157, SLC6A20, ACTL8, BSND, RNF17, SLC6A19, OR10A3, HTR6, GRPR, ASPDH, CLEC19A, NDST4, SLC26A4, NPAP1, SLC25A45, UCP1, MISP, ABRA, CCL1, TAS2R19, SPX, C2orf78, CHRNA10, KIAA1755,
BOLA2, NPR3, CX3CR1, PLCH2, ACTL7A, PAX5, TYRP1, LRPPRC, OLFM4, GABRA4, ADAD2, TRIM77, PTGFR, SFTPB, UBA7, RBP4, FAM90A11, IRAG2, ARX, SPRR2F, OR1C1, ASB5, SRPK3, C10orf53, FCMR,
XKRX, PWWP3B, TMEM271, CBLIF, LOC114841035, CPNE8-AS1, SPICP3, CSP2, ODAPH, ERFE, CFAP141, KASH5, BNIP5, LY6H, ARL14EPL, ANXA10, GOLGA6L4, MAG, PTPRH, PCDHA3, COX7A1, ELAVL4, SYCP1, NRN1, OR2AT4,
TMCO2, GZMM, LTA, CFAP52, SLC35A4, ATP2B3, CDKN2A, APOBEC4, APOBEC1, SLC45A2, PGC, HNF4A, NTSR2, KCNA2, TSPAN19, CCL25, KCNK9, BRDT, EDN3, ZNF541, SERPINB10, KLHL6, PALMD, PDCL2, IL12B,
SMYD1, OR8H1, SPINK9, SMIM22, BMX, COL6A5, RPA4, ABI3, S100A14, KLHL11, SLC36A3, RICTOR, PSG3, SAMD7, PTPN22, ARL13A, GLB1L2, NR5A1, CLEC9A, PLA1A, PATE4, HKDC1, HTR1E, HUS1B, MAMLD1,
MAB21L1, PSG8, LOC102723971, TEKT5, P2RX2, GSTA2, ERICH6, ZNF534, VTCN1, KCNK16, SLC17A3, HLA-DQB2, RERGL, RHAG, ANGPTL3, NAT16, CETP, PADI4, ARGFX, TEX36, LYZL1, FADS6, UPK1B, IRX5, IRX4,
LOXL4, IL17D, OR6B1, WNT10B, FGF16, SOX30, AHSG, TUBA8, ARSA, GAREM1, TPH1, MPZL2, CDCA5, AJUBA, MAP1B, COLQ, IRF8, SLC25A41, TFRC, ABCA9, C1R, TMEM255A, RP1L1, ALCAM, WDHD1,
SLC7A5, NUDT16, GFM2, ANXA3, RRP1B, ATG3, CYP46A1, SCART1, TBCC, SLC25A15, RUSC2, HMGXB4, AAR2, AGRN, MCM4, CSF2RA, CCNB1, ZNF589, PIAS3, NEK2, ANKRD34B, NRBP2, MRPL11, PLEKHA7, HERPUD1,
PDAP1, TPRG1, IGSF21, RGL1, GABRG2, ZDHHC5, DNM3, CEP170B, STK32C, UBA3, MCM5, AVEN, PIGL, MSANTD7, ANP32B, PATL1, CDKN2D, SPATC1, CDC42SE2, CLPTM1L, PCED1B

Decreased expression (110):
TMTC1, KAT2A, DNAH5, DACT3, ZC3H11A, KLHL34, ABCB6, TAOK3, WFDC2, TRIM45, PROX1, DTX1, LRRC58, XKR4, KIF1A, GHR, TUBB2B, RNF208, HIPK4, SMIM47, DIO1, PRDM1, IL23A, CHTF8, ACP7,
GPR179, VSIG1, NPIPA5, RUNX3, HSPB6, MEOX2, LMNTD1, SIX3, CXCL13, SLC26A8, NHLH2, CD160, H4C4, DRICH1, SMIM35, TICAM1, GPER1, AMIGO1, OR4D1, SLC38A8, RBPJL, COL5A1, NBR1, GABBR1, REEP4,
USP51, HTR1F, COPS8, TOMM34, CEP95, CLUL1, C5orf24, ARHGAP30, PBX4, HERC5, SPTLC2, HYCC2, IQSEC1, UBE2QL1, ZNF714, TVP23C, SLC4A3, PTPN4, ZNF287, C8orf58, NEURL1, PHKA1, CCDC126, IGSF5, RND3,
FBXO30, MAP3K1, TCAIM, TOGARAM1, KRTCAP3, CEP164, RPS16, FXYD6, RAB26, ARSD, ZNF839, GPD1L, GDI1, SMIM14, SCO2, JADE1, SLC8B1, GABRE, CELSR1, ZNF462, TEAD4, TCEAL1, PPP1R3D, FABP6, AKR1E2,
TTF1, FBXL3, EFCAB13, PDE6B, NPTX2, EIF3L, ZNF443, KCNQ3, SDF4, ARSG
